MAPKAPK2
Homo sapiens, CM4AI KOLF21J CRISPRi Gene Perturbation Atlas, Harmonizome

Up-regulated genes (227):
A3GALT2, AARSD1, ACTR3C, ADAD2, ADH1C, ADRA2C, AGXT2, AMER3, APOH, APOL4, APOL5, AQP6, AREG, ATP5F1B, BIRC3, BTNL9, C22orf31, C22orf42, C5, C9, C9orf57, CAMTA1, CAPNS2, CCDC198, CCL22,
CD163, CD72, CDH23, CEBPA, CECR2, CFAP119, CHRNA1, CIROP, CKAP2L, CLTC, CNTN6, COXFA4L2, CRYBB3, CXorf58, CYP2D6, CYP3A4, DDHD2, DEFA6, DSPP, DTX3, EDC4, EDN3, EHMT2, ELOVL3, EPCIP,
EPO, ERAP2, EREG, ERVW-1, EZHIP, FAM180A, FAM228A, FAM240A, FAM90A11, FCGR2B, FGF6, FMR1NB, FOXC2, FSD1L, GDF10, GFM1, GJB3, GRIFIN, GSTT4, H2BC13, HAMP, HAVCR1, HBG1, HELT, HEPN1,
HKDC1, HLA-DRB5, HMX1, HPGDS, IDI2, IFITM3, IFNL1, IL15, IL23R, IL2RA, IL2RB, IL36G, IL5, IRF3, IRF7, ITGBL1, ITPRIPL1, KCNJ5, KCNK9, KCNV1, KLB, KNTC1, KPNA3, KRT12, LAMA4,
LAMC1, LAMP3, LCT, LGR5, LILRA2, LNX2, LRRC56, LTA, LY6S, LYZL4, MAJIN, MAS1, MBD3L1, MCM6, MEOX1, METTL21C, MRPS17, MS4A12, MS4A4A, MS4A5, MYH8, NCBP2L, NCKAP1L, NDOR1, NEU4,
NGB, NHS, NKX2-4, NOX4, NPHP1, NRGN, NUB1, NUDT12, OCM, OLAH, OR2B6, OR2L2, OR2T8, OR52B2, OR52N5, OR56A4, OR6F1, ORM2, P2RX6, P2RY2, PARVG, PASD1, PATE1, PBRM1, PCSK6,
PF4V1, PGR, PKMYT1, PKP3, PLA2G7, PLEK, PLIN1, PMCH, PODN, POTEF, POU3F2, PRODH2, PRRX1, PRSS33, PTPRH, RAB41, RAET1E, RBP4, REELD1, RGS8, RSRP1, SASH3, SERPINA3, SERTM2, SHCBP1L,
SIX2, SLC13A2, SLC23A3, SLC2A5, SLC35G6, SLC45A2, SLC46A2, SLC6A13, SLC6A18, SLN, SMIM23, SPDYE4, SPIDR, SPINK13, SPMAP1, SRPX2, STAP1, STMND1, STRA8, SUN3, TACR2, TAF5L, TANC1, TAS2R46, TAS2R60,
TCERG1L, TEX101, TEX13B, TFEC, TGM6, TMEM87B, TMPRSS13, TNFAIP6, TNFSF15, TOMT, TPPP, TRIM75, TRPM1, TRPM8, TSPAN13, TSPAN8, TSTD1, UQCC2, USP26, VAX1, VCAM1, VMO1, ZACN, ZBTB48, ZFYVE28,
ZPLD1, ZPR1
